Organism: Mus musculus
Source: Enrichr library RNAseq Automatic GEO Signatures Mouse
Set type: genes differentially expressed between conditions of a GEO RNA-seq study

Up-regulated or higher (250):
Nudc Iqce Slc23a1 Prkcz Tagap1 Prss8 Kif9 Neurl1a Ccdc191 Spint1 Cfap43 Cfap126 Col8a2 Krt19 Wfdc2 Myo5b Arhgdig Myh14 Faah Rsph10b Cyp2s1 Stmnd1 Dynlt1b Prob1 Llgl2
Pcp4l1 Tppp3 Acox2 Cracdl Epcam Mok Riiad1 Ctsh Dnai7 Elf3 Ruvbl2 Eml2 Ttc21a Ift140 Rsph3b Slc12a7 Cfap298 Lrwd1 Syngap1 Lrrc51 Rph3al Foxa2 Atp1a1 Ppp1r16a Slc23a2
Calml4 Bspry Cfap91 Nek5 Krt8 Cyb561 Pierce2 Vwa3b Dync2i2 Dnah3 Tcea3 Dnai2 Ccdc181 Wwc1 Odad4 Drc1 F11r Cfap44 Rab36 Nhsl3 Ulk4 Klhdc7a Clic6 Pitpnm3 Scnn1a
Fbxw9 Alas1 Cfap45 Ccdc180 Arhgef28 Rfx2 Fbxo36 Cfap20 Map3k9 Mab21l4 Cfap57 Gde1 Reep6 Kndc1 Dnah2 Ascc1 Ftcd Rsph9 Tspan1 Oscp1 Cldn7 Megf6 Ttc12 Katnip Mmp15
Aldh3b1 Dnajb13 Adam8 Erich3 Sfn Dnah9 Efcab6 Dnah11 Ccdc17 Ccdc162 Nme5 Ptprf Susd2 Catip Plaat3 Eya2 Ldhb Fhdc1 Ccdc30 Wdr6 Sec14l3 Drc12 B9d1 Dusp18 Unc13d
Kif1a Tekt2 Dnaaf5 Itgb4 Cpm Cfap263 Cfap251 Gramd2a Lrrc56 Arc Celsr1 Cimip5 Nphp1 Zmynd10 Kif19a Ntaq1 Sord Ak7 Lrrc23 Cfap46 Slc39a4 Anxa8 Drc7 Krt18 Myo5c
Tubb4b Tacstd2 P2rx6 Dnali1 Nherf1 Baiap2 Fam216a Xylb Wdr19 Cdh1 Dcxr Ttc39a Dnah1 Elof1 Tmc4 Odf2 Ezr Tekt1 Foxj1 Emc6 Agbl5 Gstz1 Adgrg1 Cbr2 Ift43
Dnah10 Cfap144 Armc2 Cdhr4 Dusp14 Dzip1l Ttc16 Cfap157 Cfap74 Map7 Nkx2-1 Ift54 Tmprss2 Porcn Lrrc71 Tsnaxip1 Dynlt1f Syt5 Ltap1 Ttc9 Slc44a4 Plekhb1 Pacrg Slc44a3 Cfap65
Cmtm8 BC051019 Fhad1 Gm973 Vwa3a Dpcd Dnah6 Esrp2 Osbpl6 Ccdc157 9130230L23Rik Acss1 Slc4a8 Ccdc40 Slc25a10 Efhc1 Appl2 Ctxn1 Dnaaf3 Erich2 Hydin Dmkn Cgn Drc4 Cystm1
Smim5 Ift122 Stk36 Rac3 Ldlrad1 Gpd1 BC022687 Drc3 Cds1 Rabl2 1700088E04Rik Odad1 Sdc1 Hes6 Ift172 Ubxn10 2610028H24Rik Arhgap39 Tmem107 Nme9 Tmem212 Ttll3 Lsr Dlec1 Bphl

Down-regulated or lower (250):
Abca8a, Abcc9, Abi3bp, Acta2, Adam23, Adamts2, Adamtsl1, Adarb1, Adcy2, Adcy3, Adcy7, Adgrd1, Ahnak2, Angpt1, Anpep, Antxr1, Ar, Arhgef10, Arhgef40, Art4, Asap1, Axl, B2m, Bace2, Bicc1,
Bmp3, C1qtnf1, C1ra, C1s1, C3, C4b, C7, Cacna1d, Calu, Casp12, Ccdc80, Ccl11, Ccn2, Cd248, Cd302, Cdh11, Cfb, Cfh, Chrdl1, Cilp, Clip3, Col14a1, Col15a1, Col3a1, Col4a6,
Col5a1, Colec12, Cped1, Cpq, Creb3l1, Crtap, Ctsl, Cxcl1, Cyp2e1, Dab2, Dact1, Dcn, Ddr2, Dkk3, Dock10, Dse, Dtx4, Ecm2, Eeig2, Enpp3, Entpd2, Nbl1, Ergic1, Evc, Evc2,
Ext1, Fam114a1, Fat4, Fbn1, Fgf2, Fgf7, Fgfr1, Fgl2, Fhl1, Fkbp14, Fkbp9, Flna, Flrt2, Flt3l, Fmo2, Fmod, Fn1, Fndc1, Fndc3b, Fstl1, Fxyd6, Fyn, Fzd1, Fzd7, Gabra3,
Galnt15, Gas1, Gas7, Gata5, Gdf10, Gfpt2, Gm2a, Gpc3, Gpc6, Gpm6b, Gpr153, Grb10, Grem2, Gria3, Gsn, Gxylt2, Gyg1, H6pd, Has1, Hexb, Hhip, Hmcn2, Hr, Icosl, Igf1,
Igsf10, Igsf3, Iigp1, Ikbip, Il33, Il6, Ism1, Itga8, Itga9, Itgb5, Itgbl1, Itm2a, Kank2, Kcnb1, Kcne4, Kcnj8, Kdelr3, Kirrel1, Lama2, Lama4, Lamb1, Lamc1, Lamc3, Lepr, Lgi2,
LHFP, Lif, Limch1, Lipa, Lmod1, Lox, Loxl2, Loxl3, Lpar1, Lrp4, Lrrc17, Lsp1, Lum, Macf1, Man1a, Map3k20, Medag, Mical1, Mmp14, Mmp19, Mmp3, Myadm, Myh10, Myl9, Myof,
Ndn, Nfkbiz, Niban1, Nid1, Nox4, Nrcam, Oaf, Ogn, Olfml1, Olfml2b, P3h3, Pam, Papss2, Parp3, Pcdhgc3, Pcolce, Pdgfd, Pdzrn3, Peak1, Pi15, Pi16, Pid1, Pla2r1, Plac9, Plekhf1,
Plpp3, Plscr4, Plxdc2, Rbp4, Prex2, Pkd2, Pros1, Prrx1, Ptch1, Ptch2, Ptgfr, Ptprd, Rab11fip5, Rab3il1, Rasa3, Rbms3, Rcn1, Reck, Scara3, Scara5, Scpep1, Selenop, Sema5a, Serpinf1, Serpinh1,
Sfrp1, Sgce, Shc2, Slc1a3, Slco2b1, Smoc1, Smoc2, Sspn, Steap4, Sumf1, Tcf4, Tfpi, Tgfb3, Tgfbi, Tgfbr3, Timp3, Tm7sf3, Tmem45a, Tnfrsf19, Tpst1, Tspan11, Tubb6, Ust, Vcan, Vldlr

Set: Transcriptome Analysis Lung Epithelial GSE83991 3
Study: GSE83991
